# Safrolglycol

Organism: Homo sapiens
Source: Enrichr library LINCS L1000 Chem Pert Consensus Sigs
Set type: genes differentially expressed after treatment with a drug or compound
Resource: https://maayanlab.cloud/sigcom-lincs/#/Download

Up-regulated or higher (248):
ACAT2, ACOT9, ACTA2, ACTC1, ACTG2, ADD3, ADH5, ADO, AGR2, AHR, AK1, ALOX5AP, ANOS1, ANXA6, AOC1, ARL4A, ASCL1, ASF1A, ASS1, ATP2C2, ATP5IF1, ATP5ME, B3GALNT1, BAG2, BARD1,
BCAS1, BRINP3, CACNA2D2, CAPN2, CCN2, CCNA2, CDC42EP3, CDH1, CDH11, CDH2, CDKN3, CDS1, CEACAM5, CEACAM6, CETN2, CFH, CGRRF1, CHAC1, CHODL, CLTB, CMTM6, COG2, COL1A2, COLEC11, COX7A2,
COX7B, COXFA4, CPB1, CX3CR1, CYCS, DBF4, DEFB1, DIAPH2, DKK1, DKK2, DKK3, DLC1, DPYSL3, DSG2, DSTN, EDF1, EGR2, EIF1AX, EIF1AY, EMP2, EMX2, ENC1, EPB41L4B, EPCAM, ESRP1,
F2RL1, FABP1, FAM162A, FASTKD1, FBLN5, FBP1, FCGBP, FERMT1, FGFR3, FGL2, FLNC, FST, FXYD3, FZD10, GALNT3, GALNT6, GAP43, GAS6, GATA6, GATM, GGH, GINS1, GLIPR1, GPA33, GPM6A,
GPX2, GREM2, GSTA4, GSTP1, GTF2H5, GTPBP8, GUK1, HAPLN1, HAS2, HAT1, HCCS, HDGFL3, HELLS, HEPH, HIGD1A, HMGB2, HMGB3, HNRNPH3, HOMER1, HOPX, HPRT1, HSD11B2, HSD17B2, HSPB8, IFI27,
IFI44L, IFITM1, IFT74, ISG15, ITGAE, ITGB2, ITM2A, KAZN, KCTD12, KDM5D, KLF10, KLF4, KLHDC8A, KRT19, LAGE3, LAMP5, LBH, LDHA, LEFTY1, LGALS3, LGALS4, LSM5, LTBP1, LY86, LY96,
LYPLA1, MAB21L2, MAD2L1, MARCKS, MAST4, MCTS1, MEIS1, MGST3, MID1, MNAT1, MOSPD1, MYBL1, MYH11, MYL4, NCALD, NDUFA8, NFATC3, NINJ2, NR1D2, NSG1, NUDT4, ODC1, OLFML3, PBK, PDGFRA,
PDIA3, PGK1, PHACTR2, PID1, PKIA, PKP1, PLAC8, PLAT, PLBD1, PLK1, PLLP, PLSCR3, PODXL, POSTN, PPA1, PPIH, PPP1R3C, PRDX4, PRSS3, PSAT1, PSMD10, PTGDS, PTGER2, PTGS2, PTX3,
PUDP, RABGAP1, RANBP9, RAP2A, RBP1, RCN2, RFK, RGS4, RHOBTB3, RNASE1, RNASET2, RNF138, RPA3, RPS26, S100A10, S100P, SCRG1, SERPINA5, SLC39A8, SNRPG, SORL1, SOSTDC1, SPIN1, SRGN, SYNJ2,
TACSTD2, TAGLN, TAGLN2, TCF21, TENT5A, TFF3, TFRC, THBS1, TMEM176A, TMEM176B, TOX3, TPPP3, TPRKB, TSPAN5, TSPAN8, TUFT1, TYROBP, UGT2B17, VAMP8, VPS28, WEE1, ZBTB38, ZWILCH

Down-regulated or lower (244):
UCP2, HSD17B4, PIP, MMP13, TGFBI, FADS2, CSF2RB, PTPRG, COL11A1, CHST15, ADIPOR2, ZNF395, NKX3-1, OS9, GGA3, CD40, PLVAP, RNF144A, CD55, PPP1R1A, MMP9, BTG2, TRIB3, CBS, ANKRD10,
MYBPC1, EIF3L, IFRD2, PMP22, TBC1D16, SCGB1D2, MICALL1, MTUS1, NUP85, PACSIN2, HBP1, WIPI1, C1QTNF3, BACH2, NBEA, FOXO1, JAK1, WDR7, SLC16A6, SNX10, PXDN, TNFAIP6, CA2, CDK5RAP3, SHTN1,
SLCO4A1, ARG2, POLRMT, A2M, DDIT4, PLIN1, INPP4B, FASN, TBC1D9, TLE4, LAMA4, NID2, KRT17, TMEM135, ACAD8, SLC1A3, OLFML2B, TUBB2A, POU2AF1, ACADVL, SLC12A8, PRAME, FADS1, SCGB2A2, GPATCH8,
CPM, ENPEP, TIMP3, MME, LAMB1, ASPN, HOXC10, STAP1, KLF9, MT1HL1, ALG8, ADAM10, SC5D, PEG10, CS, COL15A1, COBLL1, CD19, LRRC15, DPP4, CA11, CD164, KRT14, PBXIP1, CCN3,
GLRX, CRABP2, LONP1, COCH, AP1G2, PMM2, CYP1B1, EXOC7, MLF2, VPS51, SLC7A8, BCL6, MFSD12, PPL, KCNN2, MYRF, KDELR3, MT2A, COQ8A, THBS2, PLXNC1, HSPA6, ASPH, SPRED2, TNC,
KYNU, MZB1, HMG20B, PFKFB3, HMOX1, DEPP1, TNF, PRKAR2B, CUX1, MMD, RCBTB1, PDGFD, CALR, FBN2, ACACA, ZBTB16, RTN1, ADM, HOXB7, MTMR14, KCNJ15, TCL1A, BCR, ARMCX3, CDK19,
SPRY1, ADIPOQ, RBP4, ABCC3, TSC22D1, SLC16A1, HMGCS1, FOSL2, TFPI2, TWIST1, LPL, TM7SF2, ALOX5, SORBS1, FABP4, MEIS2, SAP30BP, ADCY2, ABAT, AZGP1, CTBP2, STUB1, CFB, TPP1, SPOCK1,
IKZF1, ITGA3, HLA-DRB1, MT1X, PDGFRL, TCF4, CIDEC, MMP14, SLPI, VTCN1, SERPINF1, SRC, MRTFB, SCD, FKBP4, MED24, YIPF3, ACKR1, PLIN2, CD209, MAGEA4, TRIP6, GPD1L, G6PD, APOD,
SOCS1, SLC39A14, DMAC2, CD9, SOD2, CCDC86, SREBF1, NAT9, SMAD1, ALDH1A3, REG1A, GLA, SHOX2, ACSL1, GAS1, WBP2, AIM2, EGFL6, DHX40, TSC22D3, TDO2, LTF, XYLT1, GOLM1, CXCL5,
TCN1, MOCOS, DGKD, ATP6V1D, SLC39A6, NAT1, CD74, VGLL4, ARPP19, CASP7, PFKP, F5, HSPA1A, RHOB, MTA1, SELENOP, ELOVL5, SINHCAF, OSBPL10
